# Screen Isoginkgetin Blocks Elongation GSE86857 16

Organism: Homo sapiens
Source: Enrichr library RNAseq Automatic GEO Signatures Human
Set type: genes differentially expressed between conditions of a GEO RNA-seq study

Up-regulated or higher (250):
HDLBP, TPM4, BTBD9, BANF1, RPL11, RPLP1, TAGLN, HSP90AB1, APP, S100A10, CLU, CD24, CD47, CD44, BSG, RPS6, MYL12B, RPL30, L1CAM, RPS25, UQCRQ, EIF5A, PSMA7, PHB1, PLP2,
TMA7, NME2, YWHAZ, CD59, S100A6, TAGLN2, XRCC6, SLC25A5, NDUFS5, HLA-B, ANXA5, MTPN, ITGAV, OAZ1, IER3, ACTN4, RPL35, GANAB, EEF1A1, RPL19, SUB1, NPM1, NUCLEOLIN, RPS27A, TCP1,
RPL15, LMNA, PPIB, RPL36, XRCC5, PABPC1, ENO1, RPS27, RPL6, CSDE1, CDC42, ARPC2, RPL9P8, RPS26, DNAJA1, RPL35A, PCDH9, LDHB, ITGB1, TKT, SRP14, PLS3, STRAP, LRRC59, H3-3A,
EEF1G, PEBP1, CAP1, HINT1, RHOA, TUBB, RPL31, PTMA, HSPD1, NHP2, TXN, RPL14, TMSB4X, RPS9, YWHAQ, FOLR1, RPL29, SINHCAFP3, FAU, ATP5F1E, ACTN1, HMGB1, PERP, COXFA4, MYL6,
CYCS, RTRAF, ZPR1, SRP9, RPS7, FBLN1, RPL39, LAMP1, RPL7, H2AZ1, CTNNA1, HSPE1, RPL26, PRDX1, BASP1, FSTL1, ACTB, PRELID1, FSCN1, RPS21, RPS29, SERBP1, CNBP, RPL8, MYH9,
CAV1, DAP, VIM, UBA52, RPL9, CYC1, PRDX5, FTH1, TLN1, FBN1, TGFBI, UBB, GALNT1, RPS10, ANXA1, TPM2, RPL41P2, RPLP0, TPI1, MIF, OXCT1, CLIC1, ST13, YWHAE, KDELR2,
LDHA, GAPDH, FBL, PPIA, RPL24, PRDX2, RPL18, RPS5, NQO1, KRT17, NUCKS1, FLNA, COL5A1, RPS12, EEF2, RPS23, RPS14, MT2A, ANXA2, PSAP, LGALS1, TMSB10, PGAM1, ATP5MC2, COL4A2,
RPL27, TXNDC5, PGK1, MRFAP1, TMBIM6, IFITM3, RPL34, STMN1, TIMP2, CAPZB, CSRP1, CAPN2, VDAC1, EEF1B2, MYO10, PSG2, TPM3, RPL37, UQCRH, TUBA1B, RPS24, RPS3, WDR1, MORF4L2, RPS15,
CFL1, FKBP4, AP2B1, KRT8, RPS15A, ZYX, GNAS, ACTR3, MSN, SNRPD2, ARF1, ATP1A1, NACA, CLTA, B2M, PTMS, HNRNPA3, S100A11, PKM, BTF3, CDKN2A, HSPB1, EIF3C, CD63, EIF3I,
FTL, YBX1, EIF4H, CHCHD2, COTL1, TPM1, RPS19, RPS17, C1QBP, PXDN, TUBA4A, ACTG1, CCT5, LAMB1, ATP5MF, RPS16, DSTN, KRT7, ATP5F1B, PFN1, ALDOA, RPL37A, RPS4X, RPL36A, P4HB

Down-regulated or lower (250):
TMC5, WEE1, SULT1B1, MST1, AP000347.2, TRMT5, SLC7A2, AKAP13, H4C8, RPL10, H2AC25, RPL3, TFAP2A, POM121C, KDM6A, SETD6, SACK1A, SCYL3, RPSA, PPP1R10, RPL23A, ZNF75A, GPRC5A, SLC27A1, SPATA17,
FAM193B, SHF, MPP3, H4C5, EML2, DBP, ANK3, KMT2D, ZXDB, SPIRE2, VPS18, ZNFX1, RPS3A, AFG3L1P, BRF1, RGS16, H2AC13, RACK1, POLR3A, RP11-864I4.1, MGA, ABCC2, H4C14, H4C16, RPL32,
ZNF672, MIPOL1, NBPF9, MYPN, TSPAN8, AJM1, RPL23, RABGGTB, ZNF638, GRAMD4P3, EIF4A1, H3C15, SMG1P1, PLEKHA6, NOP53, HSPA8, TPT1, H3C8, TNPO2, H2BC9, HERC2P3, RIMBP3C, SNHG33, PPP1R15B, MYO1G,
CCNL1, ARHGEF26, SLC46A1, ASS1, RP11-488L18.4, H3C14, COX7C, H1-4, POLH, H2AC8, ZIC5, CCNT1, H2AC6, PRDM15, SRGAP1, CSKMT, RPL21, H2BC15, GABRE, SMG1P2, MST1R, LRRC37A4P, CSAD, RPS20, TMEM42,
H2BC21, ZC3H12A, LRRC37A, RPL13, ZFHX3, F3, CTC1, FANCA, RBM5, MTRNR2L1, H2BC7, ZNF354B, C4orf36, RPL18A, REL, RPS2, FASTKD4, RP11-47I22.4, SMYD4, SFT2D2, H4C9, TYSND1, C8orf58, CLUHP3, RELT,
NBPF19, POLR2J3, TAF1D, CDC5L, RPL13A, KAT7, ESRP2, WASH5P, KPNA5, WDR6, SUV39H1, ZNF333, MIDEAS, FSD2, DNAJB12, ZNF507, SIAE, RP1-34B20.21, RPL7A, TICRR, RIMKLB, RPS13, H4C2, H2BC5, MCMDC2,
RDH13, RBMX, SLC38A2, CCDC169, EZH1, MORN1, RPS8, NAV3, RPS11, CHD7, STK11, B3GNT7, SPPL2B, H2AC18, PHB2, RANBP1, SHISA9, ZNF740, SMG1P4, VMP1, RASEF, RAB26, ACVR2B, BRWD1, ZNF587B,
ANKRD36, H2AC11, PLCG2, RNF207, PCSK6, SLC25A25, H2BC18, H2BC4, PTCH2, BEST1, RPL27A, NFAT5, ADCY9, ARRDC1, JAM3, CLK2, LTO1, ARID5B, ZNF562, ZFP36L2, DGCR8, TOB2, ZNF397, WDPCP, ZMYM2,
GAREM2, DKC1, AHSA2P, CLK3, TGIF1, ZNF431, CFAP54, INTS6, PUM2, C19orf48P, SNHG32, H2BC8, ESCO1, TENT4A, SDHAP1, ZDHHC23, SGK1, TBX3, RPL4, H3C10, CARD9, H4C11, SSBP2, AC010970.2, PHLPP2,
NEDD4, DKK1, TMEM107, PDE10A, HINT3, USP8, RPL17, GJC1, LRIG2, RPL5, TTI2, SLC12A3, TLE3, KDM2B, EIF4A2, YOD1, VEGFA, ANGEL1, WDR74, ZNF432, RPL22L1, KLHL21, DDX39B, NOP56, GNL3

Study: GSE86857
